# Genes Up-Regulated In Astrocytes Of zQ175DN Vs WT PMID32681824

Organism: Homo sapiens
Source: Enrichr library HDSigDB Human 2021
Set type: gene signatures collected for Huntington's disease research
Resource: https://www.hdinhd.org/

Genes (57):
SGCZ, KCND2, LRP1B, DCC, EPHA6, LRFN5, RGS6, CSMD3, GRIA1, CELF2, SYT1, PTPRD, ROBO2, LRRC4C, ROBO1, FRMD4A, KCNIP4, ERC2, CSMD1, PDE4B, KCNQ3, NLGN1, IL1RAPL1, CNTNAP2, LRRTM4,
LINGO2, KIRREL3, LRRC7, OPCML, TENM2, KCNQ5, NKAIN2, AKAP6, DLG2, KCTD16, MACROD2, ADGRB3, CTNNA2, PHACTR1, DGKI, MSI2, RBFOX1, NRG3, GRM7, CDH18, NRXN3, GRM5, ANK3, PRDM16, MGAT4C,
DLGAP1, NEGR1, RTN1, NRG1, HS6ST3, GALNTL6, FGF14

Study: PMID:32681824
